Organism: Homo sapiens
Source: CM4AI KOLF21J CRISPRi Gene Perturbation Atlas, Harmonizome

Up-regulated genes (295):
GPSM2, CFP, NOS3, C17orf107, GRAPL, SPEF1, FAM131C, GYPB, CEP250, LRRC19, RAB15, JAG2, CHRNB2, PPP1R1B, CRYBB1, STARD5, RASA4B, PFN4, SERPINA11, NT5E, PDIK1L, PDCD1LG2, SIX3, IMP4, TAS2R30,
LAYN, NCR1, THSD4, TMEM176B, AMER2, IL11RA, HNF4G, CCDC88B, SPTLC3, WDR37, ZNF774, CNTNAP3C, PARP10, TDRD3, CLEC19A, CLEC5A, HEY1, CYP4Z1, TEFM, NTSR1, APOL6, KCNMB3, KRI1, CD200R1L, B3GALT9,
MYL10, CLDN12, PPP2R2D, CGB7, ARAF, SLC9A2, ROM1, DAW1, HSP90AB1, SELL, ZNF852, A4GALT, TMEM150C, PLA1A, UBE2L5, LINGO3, DNAH8, CALHM1, E4F1, GJA4, ARHGEF15, NTNG2, LRRC26, FPR1, CCL11,
FGR, NOXO1, SH2D1B, NGRN, ZNF324, TREML2, ZNF534, ACADL, ENPP6, GOLGA8N, C16orf86, SEMA7A, AHI1, ANKRD44, ADIRF, SRSF9, NR1I3, SPAG4, LTB, TLR8, FAM86B1, PTPRH, PLEKHD1, ADAM12, LRAT,
DGAT2, ATP5MGL, SAXO4, SLC24A5, TAS2R13, PIK3C2G, C22orf39, LAMP3, ZNF607, C8orf48, TSHR, CLCN1, ZNF572, USP2, TLCD5, FMO3, NPIPA2, S100Z, METTL27, MYOCOS, DHFR2, C11orf86, GGN, QRFP, GDE1,
HSD11B1, TRIM31, C9orf43, DUSP13B, PAQR6, S100A13, ATG101, CMKLR1, NIPSNAP3B, MYO7A, NKD2, ATG9B, PCDHA4, KCNK13, CER1, PLIN5, CAPRIN2, CCNI2, H1-6, ACP4, GIPR, OR2B6, C1orf202, EGFL6, BTN3A3,
BTNL8, CCDC196, IL17REL, SRL, TFPI2, PRODH, RAP1GAP2, CD160, RMDN2, ERCC4, UBL4A, FZD9, KISS1R, ZBTB45, TMEM175, DCDC2B, C1QTNF1, REXO1, ASPDH, AMIGO1, HHIP, RADX, IRX1, SSC5D, AGBL4,
TMSB4X, PTGER3, GABRR3, DLEC1, THSD8, ZNF324B, GNAT2, PCDH20, LYL1, CCNB1IP1, FZD4, KLRD1, ZNF804B, EMP1, TMEM181, TP53INP1, RAPGEFL1, TMEM45B, H4C14, CRHR1, ITGA11, PARVG, INSYN2B, TBC1D10A, SDR42E1,
LTBP1, MGAT1, EPOR, LDHC, FPR3, HORMAD2, TAMALIN, NCMAP, CDC34, OPN1SW, EGR3, C11orf91, TMPPE, LMNTD2, BTN1A1, TIGD4, KLHL15, LOC124902436, WNT5A, ITLN2, SLC16A11, F13A1, C3orf49, NCR3LG1, CFB,
HSPB6, SYCP1, SLC16A13, TLR5, C1orf53, ATP2A3, IGFL3, MTERF4, VTN, TEKTIP1, PTGDS, CIMAP2, PKP1, BHLHE41, SCAND3, HYPK, KDM6A, PCDHGA1, PDGFRA, TDRD1, ICE1, CALHM6, HSD17B8, ZNF610, SIGLEC10,
DOCK9, GFAP, NPIPA1, C12orf60, WDR64, IFIT1, NME5, AKIP1, MPPED1, ADCY3, POM121L2, BAMBI, NPIPA7, MANSC4, MALL, BPI, GGA2, KCNJ11, RNF222, ABHD1, OR5B12, ARG1, ABCB6, CEP295NL, DYNC2H1,
IL1R1, ZNF2, ZNF319, CLEC2A, HAPLN1, KASH5, OAF, SLC25A13, TMEM86B, TMT1B, SPATS1, SLC25A43, PTH, TMEM135, ADRA2C, HPSE, TJP2, IGF1, ACMSD, PEAR1

Silenced gene: GH2
